# FGFR1_knockdown_94_GSE27869

Organism: Homo sapiens
Source: Enrichr library Kinase Perturbations from GEO
Set type: genes differentially expressed after knockdown, knockout, mutation or overexpression of the named gene
Resource: http://www.ncbi.nlm.nih.gov/geo/

Up-regulated or higher (300):
AAK1, ADARB1, ADGRL4, AIMP1, AKAP4, AKR1A1, ALPK3, ANAPC1, ANKRD12, ARHGAP10, ARMC6, ARRDC4, ASS1, ATP2A1, ATP5F1C, ATP5MK, ATP6V1E1, ATP6V1F, ATXN2L, ATXN7L3, AXL, BAG3, BAP1, BLK, BMF,
BPNT1, BRD10, BRI3, BSCL2, BUD31, C19orf12, C1orf198, C2CD2, CACNA1I, CAMK2D, CCN1, CCNDBP1, CCT2, CCT4, CCT6A, CDC42EP4, CDH15, CDH5, CDK8, CDV3, CEP15, CERS5, CGGBP1, CLDN15, COPB1,
COPE, COQ2, COQ8B, COX16, COX7A1, CRYGS, CSPP1, CST5, CTXND1, CUL7, CXorf38, CYTH4, DDT, DDX39B, DDX49, DELE1, DGLUCY, DHX30, DHX36, DLGAP4, DMAC1, DMAC2, DNAJC7, DNHD1, EBF2,
EBLN2, ECI1, EIF1B, EIF3D, EIF3G, EIPR1, ELL3, EN1, EP400, ERCC6L2, ESAM, EXT1, FAM174B, FAM193A, FBXO22, FBXW8, FDX1, FGD5-AS1, FHIP1B, FHL2, FTH1, FUT1, GALNS, GDF9, GLOD4,
GNG13, GOLM2, GSS, H3-3B, HAT1, HBZ, HELZ, HGF, HIPK2, HLA-DQB2, HPRT1, HSPA8, HYI, HYPK, IFI44, IFNAR1, IFNGR2, IGFBP7, IKBKG, ILRUN, INF2, INSIG2, INTS6, JAG2, JAGN1,
KATNBL1, KLF7, KPNA2, KRT36, KTI12, LARP4, LARP4B, LCAT, LCMT2, LIG1, LSMEM1, MAEA, MAPRE2, MAVS, MCEE, MEAK7, MED8, MEMO1, MESD, METRNL, MICAL3, MIGA2, MKNK2, MLF2, MMADHC,
MORF4L2, MRFAP1, MRPL33, MRPL40, MRPL51, MRPL52, MRPS14, MSANTD3, MTX2, MYLK2, MYNN, NAA20, NARS2, NDRG3, NDUFA12, NIFK, NIPAL3, NLRP1, NOP10, NOTCH2NLA, NPC1, NRBP2, NSA2, NTN3, NUP42,
OR7E91P, OR8B4, OR8D2, OXCT1, PARVA, PARVG, PCDH10, PCDH18, PDHA1, PDLIM4, PDSS2, PEBP1, PHF1, PHF23, PIK3C2A, PISD, PJA1, PLAC1, PLEKHO1, PLOD3, PLXNA4, PNPLA7, POGK, POLDIP2, PPM1G,
PPP1R14A, PPP2R5C, PPP3CC, PRDM1, PRKDC, PRPF38B, PRR34-AS1, PRSS27, PRUNE2, PSMD11, PTMS, PTPRF, PUF60, PYURF, RACGAP1, RASIP1, RETSAT, RFK, RHEB, RHOQ, RIC8A, RNASEH1, RND1, RNF166, RPL10A,
RPLP2, RPS12, RPS15A, RPS16, RPS27, RUFY2, SAR1A, SBNO1, SCARF2, SDCCAG8, SERBP1, SH3BGRL, SH3PXD2A, SLC35B1, SLC35E3, SLC43A1, SLC66A1, SLU7, SMARCAD1, SMC1A, SMC6, SNRPD2, SNRPF, SPAG7, SPTSSA,
SREK1, SRXN1, SSR1, SULT1A2, SYNCRIP, TACO1, TAF6L, THOC7, THUMPD3-AS1, TIMP3, TJAP1, TM2D2, TMEM143, TMEM161B, TMEM181, TMEM237, TMEM243, TMEM263, TMEM45B, TNK2, TOR1A, TP53BP1, TPM1, TPM3, TPT1,
TRAPPC2, TRAPPC3, TRPM2, UBE2K, UBE2Q1, UMPS, UNC50, UQCR11, UQCRFS1, UQCRQ, USP19, USP4, VCP, VDAC3, WDR19, YIPF4, YIPF6, YJU2B, ZFTRAF1, ZNF148, ZNF395, ZNF613, ZNF706, ZNF764, ZSCAN20

Down-regulated or lower (300):
SSB, TGS1, TEAD1, SFSWAP, STX2, VDAC1, PPCS, NDUFA9, ABL2, NAA40, TMEM230, NECAP2, LRRC3B, CNP, TMEM14A, COL4A1, UBE2I, WDR5, TUSC2, RASGEF1B, PMM2, SPIN1, DRG1, ZCCHC2, MDC1,
TM9SF1, DENND3, AGAP2, PPP2R2A, COL17A1, FASTKD5, LAPTM4B, SELENOI, RPS11, NDUFS3, RPL32, MSH3, SLC68A1, B4GALT3, NEDD8, CBL, NDUFS7, TMEM147, SULT4A1, FAM234B, ZNF548, POMT1, GDF1, PEX10, ALG2,
RPL18A, TMTC3, PGS1, ZNF668, UBE2J1, SLC35D4, SIKE1, KCTD2, PSMA4, PSMD1, FBXO31, KLHL3, BCL7A, NDFIP1, RUVBL1, SPICE1, CTH, TUT1, ANO10, COP1, ST6GALNAC3, OSBPL3, SARAF, RAB40B, SNX11,
RBM41, APBA2, OSER1, METTL8, ZFYVE9, SLC5A11, ATP5PF, SRPX, CCN2, DNAJC3, RSU1, TONSL, UBQLN2, WDR37, ZEB1-AS1, ZNF552, MDN1, ACVR2B, COPS7A, FMO4, FAM13B, ECHDC1, HERC3, TOGARAM1, CELSR3,
PSMA2, UBTF, NT5DC1, CDR2L, PHIP, TBPL1, LIPA, S100A16, FASTKD1, CFHR5, EP300, MAP4, ETV5, FAM50B, URI1, CPXM2, METTL17, ATG4D, FOLH1, ALK, PARK7, GSTA4, CLXN, STX7, NAGPA,
MFSD1, ATP7B, CBX6, ZC3H7B, VTI1B, MAPKAP1, PDSS1, RNPS1, RNF26, ATP5MC3, PHB2, XCL1, SOD1, MAP2K1, CRLF3, GRHL1, NOTCH1, MRPS15, KCTD5, FLRT1, SPCS3, TOPORS, SPIRE1, PRR13, PDZD11,
VPS13D, DNMT3L, KYNU, COPS6, CDC50A, SDHAF3, TMEM260, GDAP1, PEX2, RAPGEF1, DDX27, MRPL19, ZIC5, UBE2D1, PRKAG2, RAB14, PSMA5, NPHP1, DNAAF5, TMEM127, STX1A, ARPC5L, NPBWR2, SIN3A, PAIP2,
AURKB, MIPEP, TLNRD1, SH2D6, H4C5, GLRB, FBXL4, GEMIN8, TGOLN2, EIF4EBP3, NAA60, SLC25A32, HTRA1, RAB11A, ARL3, CNOT6L, DDX56, COG5, SLC15A4, REXO2, APMAP, CREBL2, FAM133B, ARL6IP5, HSDL1,
CHRNA3, KIAA1328, EFCAB14, FNTA, FGD6, KCNQ4, GIMAP4, SAMM50, NCOA4, PI4K2A, LRRC3, DHX35, SRGAP2, RFX5, UVRAG, ZNF783, P4HA2, AP1M1, ARHGDIB, AGGF1, LHFPL2, TMEM255A, B3GALNT1, CLDND1, CREB3L2,
METTL13, SLC4A1AP, RNF121, MTARC2, PGAP1, PKDREJ, ANKHD1, RPL22, BCAS2, C6orf47, PDPR, RBM22, SIRT3, PRR14, SYT3, TRDMT1, ENO1, BANP, LRRC8B, PARL, KLHL9, ATP8B2, SLC25A17, C14orf119, CD99L2,
MIB1, ALKBH3, AKR1B1, CCDC77, MTHFR, ANXA2, NFIL3, MYLK, TM7SF3, SLC23A2, DCAF7, SNN, SERPINI1, VCF1, MED7, ACP2, PTPRD, VMA12, HDLBP, HDGFL3, CD276, UBAC1, RAB11FIP1, CDC23, CCNI,
ETV4, TSPAN3, SEC62, MUC5B, LDLR, DESI2, ZNF563, SSU72, AMOTL2, TIMM8B, GATAD2A, S100A7, GRB2, CHN2, WDR73, GLA, THEM4, SESN2, GYS2, CAMLG, EMC4, HDAC8, GPN3, SLC17A6, PDLIM3

Study: GSE27869
